Gene set: BRD-A19037878_trichostatin A_HCC515_6.0_h_10.0_um
Species: Homo sapiens
Database: Harmonizome dataset LINCS L1000 CMAP Signatures of Differentially Expressed Genes for Small Molecules
Set type: small molecule perturbation
Association: gene-small molecule associations by differential expression of gene following small molecule perturbation
Measurement: gene expression by L1000 assay

Increased expression (582):
1060P11.3, AAMDC, ABAT, ABCG1, ABCG2, ABHD3, ACAA1, ACD, ACOT7, ACTG2, ACTR2, ADAM10, ADAM9, ADCY9, ADD3, ADGRF5, ADM, AGT, AHSA1, AKAP13, ALDH4A1, ALDOC, ALOX5AP, AMDHD2, ANXA6,
AP2B1, APBB2, APLP2, AQP4, ARHGAP29, ARHGEF10, ARL3, ARL6IP5, ASCL1, ASMTL, ASRGL1, ASS1, ATG2A, ATP10D, ATP6V0D1, ATP6V1C1, ATP6V1D, BAALC, BAG3, BAMBI, BASP1, BBLN, BBOX1, BCL2A1, BSG,
C14orf132, C1QTNF3, C6orf62, CA2, CALD1, CALM1, CAMK2N1, CAP1, CASP7, CAST, CCL20, CCL4, CCNA1, CCND2, CCNG2, CD164, CD36, CD3D, CD47, CD55, CD7, CD9, CD99, CDC42, CDH1,
CDH11, CDK2AP2, CDK7, CDKN1A, CDKN1C, CEMIP, CETN2, CHI3L2, CHMP5, CHST15, CITED2, CKB, CLC, CLDN10, CLDN3, CLDN5, CLDND1, CLIC4, CLIC5, CNN3, COG5, COL10A1, COL11A1, COL1A1, COL6A1,
COL6A3, COMP, CORO1A, COTL1, CPD, CPM, CRABP1, CRABP2, CREB3L2, CRELD2, CRIP1, CRISPLD2, CRLF1, CSRP1, CSRP2, CST6, CTR9, CTSA, CTSB, CTSH, CTSV, CXCL13, CYB5A, CYB5R1, CYFIP2,
CYLD, CYP4B1, DAPK1, DDC, DDIT3, DHCR7, DHRS11, DHRS2, DLK1, DNAJA1, DNAJB1, DNAJB4, DNAJB9, DNAJC6, DPYSL2, DSP, DSTN, DUSP14, DUSP2, DUSP5, DYRK3, DYSF, EAF2, EDEM1, EDNRB,
EFHD1, EFNB2, EIF4A3, EIF5A, EIF5B, ELMO1, ELOVL5, EMX2, ENAH, ENDOD1, ENOPH1, EPAS1, EPB41L2, ERLIN2, ESYT1, ETHE1, EZR, FABP1, FABP4, FABP5, FADS3, FAM107A, FAM117A, FAR2, FBLN5,
FDFT1, FGG, FHL1, FKBP14, FKBP1A, FN1, FOLR1, FOS, FOSB, FOXN3, FOXO1, FOXO4, FYB1, FZD7, G6PD, GABBR1, GADD45B, GALNT10, GAS7, GCH1, GDPD5, GFOD1, GJA1, GLO1, GLRX,
GLS, GM2A, GMCL1, GNA11, GNAI1, GNAI2, GNAL, GNG7, GNPTAB, GOLGA7, GOLM1, GPATCH8, GPD1L, GPX3, GREM1, GRN, GSDMB, GSN, GTF2E2, H1-0, H1-2, H2BC5, H3C10, HEBP1, HEBP2,
HECA, HERPUD1, HGF, HLA-B, HLA-DQA1, HMG20B, HMGCR, HMGCS1, HOXC6, HPGD, HSD17B12, HSDL2, HSP90AA1, HSP90B1, HSPA1A, HSPA6, HSPA8, HSPD1, HSPH1, HTATIP2, ICAM1, ID2, ID3, IDH1, IDH3A,
IDI1, IDS, IER5, IFFO1, IFI27, IFI30, IFI44, IFI6, IFIT1, IFITM1, IFT57, IGFBP2, IGFBP5, IGHM, IGL, IMPA2, INHBA, INPP5A, INPP5F, INSIG1, INSR, ISG15, ITGA6, ITM2A, ITM2C,
JAG1, JMJD6, JPT1, KAZN, KCTD12, KCTD5, KLHL24, KRT20, KRT7, KTN1, L1CAM, LCMT1, LCP2, LEF1, LGALS1, LGALS3, LGMN, LIMA1, LITAF, LONP2, LPCAT1, LPIN1, LRCH4, LTA4H, LUC7L3,
MAGEB2, MAN1A1, MANF, MAOA, MAOB, MAP1A, MAP1LC3B, MAP7, MARCKS, MARK4, MAST3, ME2, MEGF9, METRN, MFAP2, MGST3, MICAL1, MICB, MLEC, MLF1, MLXIP, MMP11, MMP7, MN1, MNAT1,
MPC1, MPPED2, MS4A1, MSMO1, MSRB1, MT1E, MT1F, MT1G, MT1H, MT1HL1, MT1X, MT2A, MTUS1, MX1, MXI1, MXRA7, MYB, MYO6, NANS, NARF, NBL1, NCOA3, NDRG1, NEAT1, NEDD4L,
NEFH, NEFM, NET1, NEU1, NGRN, NHERF1, NME5, NOSIP, NOTCH1, NPC1, NPC2, NPR3, NPTX2, NPY, NQO2, NRGN, NSDHL, NSG1, NSMF, NXN, OAT, OGA, OLFM4, OPN3, OPTN,
OSBPL1A, OSBPL8, OSER1, OSR2, OSTF1, OSTM1, OXTR, PALLD, PAPSS2, PBXIP1, PCMT1, PCP4, PCSK1N, PDCD4, PDLIM2, PDPK1, PDZD2, PEG10, PEG3, PELI1, PFKM, PGGHG, PITPNC1, PKIG, PLA2G15,
PLA2G2A, PLAT, PLCB3, PLEKHB1, PLIN2, PLPBP, PLPP1, PLPP3, PMAIP1, POLG2, POLR2L, POP5, PPARD, PPFIA1, PRKAR2B, PRKCA, PRKCD, PROM1, PRSS2, PRSS3, PRUNE2, PSPH, PTPN1, PXDN, QPCT,
RAB11FIP1, RAB31, RABAC1, RAD9A, RAMP1, RAP1GAP, RCAN1, REEP5, RGS10, RGS2, RGS4, RHOB, RIMS3, RIPK4, ROGDI, RPS4Y1, RPS6KA1, RPS6KA2, RRAS2, RRP12, RSRP1, RTN2, RTN3, RUBCNL, RWDD1,
S100A10, S100A14, S100A8, S100A9, S100B, SARAF, SAT1, SATB1, SC5D, SCARB2, SCD, SCPEP1, SELENOW, SEPTIN6, SERINC5, SERPINA5, SERPINB9, SERPINE2, SERPINI1, SESN1, SFTPB, SGCE, SGK1, SGPP1, SH3YL1,
SI, SKAP2, SLC15A2, SLC1A1, SLC26A2, SLC26A3, SLC2A3, SLC39A6, SLC46A3, SLC75A1, SMAD7, SMYD3, SNN, SNX11, SOAT1, SON, SOX11, SPAG9, SPARC, SPINK2, SPP1, SPRED2, SQLE, SRD5A1, SRGN,
SRPX, SSBP2, SST, ST3GAL5, ST6GALNAC5, STAB1, STC1, STIP1, STK17A, STX3, STX7, STXBP1, SUN1, SWAP70, SYNE3, SYT17, TAC1, TBC1D4, TBPL1, TBX3, TBXA2R, TCF4, TEX2, TGFA, THBS2,
TIAM1, TIMM22, TIMP3, TIPARP, TJP2, TKT, TKTL1, TLE4, TM7SF2, TMEM135, TMEM41B, TMEM50B, TMEM97, TNS1, TOX, TPD52, TPM2, TPMT, TPPP3, TPST2, TRIB2, TRIM2, TRPM4, TSPAN13, TSPAN5,
TSPAN7, TSPYL5, TUBA1A, TUBB2A, TUBB2B, TUBB3, TUFT1, TUSC3, TXNIP, UAP1L1, UBE2L6, UCP2, UGCG, UNC13B, VAMP1, VAMP7, VAT1, VCL, WASHC4, WDR47, WDTC1, WFDC1, WFS1, WIPI1, XIST,
YES1, YPEL5, ZBTB18, ZDHHC11, ZNF277, ZNF586, ZNF589

Decreased expression (568):
ABCA8, ABL1, ACKR3, ACP6, ADAMTS1, ADH1B, ADI1, ADORA2B, AGR2, AHNAK2, AK4, AKAP8, AKR1B10, AKR1C1, AKR1C2, AKR1C3, ALCAM, ALDH1A1, ALDH1A3, ALDH3A1, ALDH3A2, ALG5, AMOTL2, ANK3, ANO1,
ANP32A, ANP32B, ANXA1, ANXA10, ANXA3, AP1M2, APOD, AREG, ARGLU1, ARID1A, ARL4A, ARL4C, ARMCX5, ARPP19, ATF1, ATF5, ATIC, ATP8B1, AURKA, AUTS2, AXL, BAG2, BAZ2B, BCL2L1, BCL7B,
BEX1, BEX3, BHLHE40, C1R, C1RL, C1S, C2CD5, C3, C7, CA12, CADM1, CALML3, CBFB, CBR3, CCDC86, CCL2, CCL5, CCL8, CCN1, CCNA2, CCNB2, CCND1, CCNE2, CD163, CD44,
CD58, CDC25A, CDCA4, CDKN2C, CEACAM5, CEACAM6, CEBPD, CELF2, CENPA, CEP15, CFB, CFH, CFI, CFLAR, CHRDL1, CIAPIN1, CLDN1, CLEC11A, CLGN, CLTC, CLU, COL15A1, COL1A2, COL4A5, COL4A6,
COMT, CPA3, CSDE1, CSF2RB, CST3, CTBP1, CTSC, CTSO, CTSS, CTTN, CXCL1, CXCL10, CXCL14, CXCL2, CXCL3, CXCL8, CXCL9, CYBRD1, CYCS, CYP1B1, CYREN, DACH1, DCK, DCLK1, DCTD,
DDB2, DDRGK1, DDX17, DDX39A, DDX3Y, DEFB1, DENND2D, DKK1, DLC1, DNAJA3, DNM1L, DPT, DPYSL3, DRAM1, DST, DUSP1, DUSP3, DUSP4, DUT, EEF1A2, EFEMP1, EFS, EGFR, EIF4G1, EIF5,
EMP3, EPCAM, EPHA2, EPN2, ERAP2, EREG, ESR1, EXOSC8, F3, F5, FADD, FANCL, FBXO11, FCER1A, FCGBP, FERMT1, FEZ1, FGFR3, FHL2, FLRT2, FMO2, FMOD, FNDC3B, FOSL1, FOXJ3,
FOXM1, FRZB, FST, FSTL1, FUBP1, GABPB1, GABRE, GABRP, GALNT7, GAS2, GATAD1, GBE1, GBP2, GCHFR, GEMIN4, GLUL, GNL3L, GNLY, GPR171, GPX2, GRB14, GRIA2, GSAP, GSE1, GSPT2,
GSTM3, GSTO1, GTF2IRD1, GTF3A, GTPBP8, GTSE1, GUCY1A1, GZMB, GZMH, HACD3, HAS2, HBB, HDGF, HDGFL3, HGD, HMGB2, HMGCS2, HMGN3, HNMT, HNRNPD, HNRNPH1, HOPX, HOXA5, HOXB2, HOXB6,
HOXB7, HSD17B11, IARS2, ID1, IDO1, IER3, IFRD2, IGF1, IGF1R, IGFBP1, IGFBP6, IGFBP7, IGHD, IGHMBP2, IL1R1, IL4R, IL7R, IRAK1, IRS1, IRS2, ISOC1, ITGAE, IVNS1ABP, JADE1, JADE2,
JCHAIN, KANK1, KCNJ16, KDM5D, KEAP1, KIF18B, KIF20A, KLF5, KLK10, KLK11, KMT5B, KPNB1, KRT10, KRT13, KRT14, KRT15, KRT17, KRT19, KRT4, KRT5, KRT6A, KRT6B, KYNU, LAMB1, LANCL2,
LBP, LCMT2, LCN2, LEPROT, LGALS3BP, LHX2, LMNB1, LOC100286895, LOX, LTF, LYZ, MAFF, MAGEA3, MAGEA6, MANSC1, MAP1B, MAPK13, MAPK1IP1L, MAPK6, MCL1, MCM5, MCM7, MCTP1, MCUR1, MDK,
MECOM, MEIS2, MEIS3P1, MEPCE, MET, MINDY1, MLLT11, MLPH, MME, MMP10, MPDU1, MRPL15, MRPL57, MRPS18B, MS4A4A, MSL1, MSLN, MSMB, MT1M, MTA1, MTHFD2, MUC5AC, MUC5B, MYC, MYH11,
MYO5C, MZT2A, MZT2B, N4BP2L2, NAB1, NAXD, NBN, NCF4, NCOA2, NDUFA13, NEK3, NELL2, NES, NETO2, NFE2L2, NFKB1, NFKBIA, NIBAN1, NKG7, NKX3-1, NMI, NNMT, NOL3, NPY1R, NRCAM,
NSMAF, NUCKS1, NUP62, NUP85, OASL, OBSL1, ODAM, PAF1, PAN2, PARP2, PATZ1, PAXIP1, PBX1, PCCB, PCLAF, PDE4B, PDE4C, PDGFC, PDLIM4, PDS5B, PDZK1, PDZK1IP1, PER2, PGLS, PHIP,
PHLDA1, PI3, PIGB, PIP, PIR, PKP4, PLAC8, PLAGL1, PLBD1, PLEKHA5, PLK1, PLOD2, PLS1, PMF1, POGK, POLE2, PON2, POSTN, PPP1R14B, PQBP1, PRR11, PRR7, PSCA, PTBP1, PTGDS,
PTGER3, PTGIS, PTN, PTPN12, PTPRN2, PTPRZ1, PTX3, PUF60, PWP1, RAB13, RAD51C, RARRES1, RARRES2, RBM26, RBM3, RBM34, RBMS1, RBMX, RBP4, RBX1, RCN1, RELN, RFC3, RGCC, RIN2,
RNASE1, RNASE4, RPL37A, RPL38, RPL39L, RPP38, RRM2, RRS1, RTN1, S100A2, S100A4, S100A7, S100P, SAMSN1, SCGB2A1, SCUBE2, SCYL3, SDC1, SEC22B, SEL1L3, SELENOP, SELL, SENP6, SEPHS1, SERPINA1,
SERPINA3, SERPINB1, SET, SETBP1, SFRP1, SFRP4, SH3BP4, SINHCAF, SLAMF7, SLC16A1, SLC25A15, SLC39A14, SLC39A8, SLC7A1, SLC7A11, SLCO1B3, SLPI, SMAD3, SNAI2, SNRPE, SORBS2, SOX4, SPAG7, SPR, SPRR1A,
SPRR3, SPRY2, SRC, SRSF5, SRSF7, ST6GAL1, ST7, STAT6, STEAP1, STEAP3, SUPV3L1, SUV39H1, SYNCRIP, TACSTD2, TAPBPL, TBL1X, TCIM, TCN1, TCTA, TF, TFAP2A, TFDP1, TFF1, TFF3, TFPI,
TFPI2, TGFB3, TGFBI, TGFBR2, TGM2, THAP11, THBS1, TIMELESS, TIMM17B, TIMM9, TLCD3A, TLK1, TM4SF1, TM4SF4, TM9SF3, TMEM47, TMF1, TMPO, TNFAIP6, TNPO1, TOR1A, TOX3, TP53, TPBG, TRIP6,
TSC22D1, TSKU, TSPAN8, TTC19, TTN, TUBB, TUBB6, TUBGCP3, TXNDC9, TYMS, UBE2E3, UBE2Z, UGT2B28, UPK1B, USP1, USP13, USP22, VANGL1, VAV3, VCAN, VOPP1, VPS13C, VWF, WEE1, WIPF1,
WTAP, XBP1, XPO7, YBX3, YWHAE, ZBTB1, ZBTB20, ZBTB38, ZC3H4, ZFP36L2, ZHX2, ZMYM2, ZMYND8, ZNF160, ZNF512B, ZNF652, ZNF721, ZWINT
